Organism: Homo sapiens
Source: Enrichr library LINCS L1000 Chem Pert
Set type: genes differentially expressed after treatment with a drug or compound
Resource: https://clue.io/

Up-regulated or higher (46):
GABBR1, BTD, CRB1, RRN3, TRAPPC6A, AP3S2, ADCYAP1, CPS1, ATP11B, APBB2, MARS1, BCAT1, ADH5, CASP10, SPAG4, ME2, CYTH1, COL10A1, DOK4, BRD3OS, ADCY9, PSMD9, APOC4, VAT1, ERG28,
CDK5, CA12, CCDC144A, SORBS3, AMZ2, ARFIP1, GPR161, ARID5B, CDH6, CPEB3, GNAT1, REG1CP, CFH, BBX, UBE2J1, DPM2, NCK2, ATF7IP, PLS1, AMDHD2, ATP5MG

Down-regulated or lower (61):
- ABHD6 (abhydrolase domain containing 6, acylglycerol lipase)
- BEX4 (brain expressed X-linked 4)
- RREB1 (ras responsive element binding protein 1)
- C6 (complement C6)
- GRID2 (glutamate ionotropic receptor delta type subunit 2)
- NCR1 (natural cytotoxicity triggering receptor 1)
- KRIT1 (KRIT1 ankyrin repeat containing)
- POLR2I (RNA polymerase II subunit I)
- DBH (dopamine beta-hydroxylase)
- REEP5 (receptor accessory protein 5)
- ATXN10 (ataxin 10)
- EIF1AX (eukaryotic translation initiation factor 1A X-linked)
- JMJD7 (jumonji domain containing 7)
- PKLR (pyruvate kinase L/R)
- AP1S1 (adaptor related protein complex 1 subunit sigma 1)
- IGF1R (insulin like growth factor 1 receptor)
- SMNDC1 (survival motor neuron domain containing 1)
- EFCAB11 (EF-hand calcium binding domain 11)
- FKBP14 (FKBP prolyl isomerase 14)
- PBX1 (PBX homeobox 1)
- DIPK2B (divergent protein kinase domain 2B)
- MAP2K2 (mitogen-activated protein kinase kinase 2)
- PLEKHH3 (pleckstrin homology, MyTH4 and FERM domain containing H3)
- TNNT1 (troponin T1, slow skeletal type)
- RPA1 (replication protein A1)
- WASHC3 (WASH complex subunit 3)
- TNFRSF25 (TNF receptor superfamily member 25)
- PMEPA1 (prostate transmembrane protein, androgen induced 1)
- ENDOU (endonuclease, poly(U) specific)
- SYNRG (synergin gamma)
- INTS9 (integrator complex subunit 9)
- COLGALT2 (collagen beta(1-O)galactosyltransferase 2)
- AKT1 (AKT serine/threonine kinase 1)
- NCR3 (natural cytotoxicity triggering receptor 3)
- WSB2 (WD repeat and SOCS box containing 2)
- ATXN1 (ataxin 1)
- NASP (nuclear autoantigenic sperm protein)
- REEP4 (receptor accessory protein 4)
- DPF2 (double PHD fingers 2)
- LPGAT1 (lysophosphatidylglycerol acyltransferase 1)
- EPAS1 (endothelial PAS domain protein 1)
- NPAT (nuclear protein, coactivator of histone transcription)
- NPEPL1 (aminopeptidase like 1)
- MTMR7 (myotubularin related protein 7)
- CEP104 (centrosomal protein 104)
- PSMG1 (proteasome assembly chaperone 1)
- RBM6 (RNA binding motif protein 6)
- ZNF148 (zinc finger protein 148)
- FGFR4 (fibroblast growth factor receptor 4)
- WNT7A (Wnt family member 7A)
- ANK1 (ankyrin 1)
- CD80 (CD80 molecule)
- CDKN2D (cyclin dependent kinase inhibitor 2D)
- CAPG (capping actin protein, gelsolin like)
- AOX1 (aldehyde oxidase 1)
- OGFRL1 (opioid growth factor receptor like 1)
- ACVR1B (activin A receptor type 1B)
- APRT (adenine phosphoribosyltransferase)
- NBR1 (NBR1 autophagy cargo receptor)
- MEIS3P1 (Meis homeobox 3 pseudogene 1)
- CABIN1 (calcineurin binding protein 1)

Set: CPC020 VCAP 6H-memantine hydrochloride-10.0
